Organism: Homo sapiens
Source: Harmonizome dataset NIBR DRUG-seq U2OS MoA Box Gene Expression Profiles
Set type: drug perturbation
Association: gene-drug perturbation associations by differential expression of gene following drug perturbation
Measurement: gene expression by RNA-seq

Increased expression (6):
APRT, TIMM44, RNASEH2C, SERP1, ELOB, RAMP3

Gene list: BE-42-WI29_10uM
Dose=10uM, Flumazenil, GABA(A) BZ Site Receptor Antagonists targeting GABRA1, GABRA2, GABRA3, GABRA4, GABRA5, GABRA6, GABRB1, GABRB2, GABRB3, GABRD, GABRE, GABRG1, GABRG2, GABRG3, GABRP, GABRQ (Novartis, 3373)
Link: https://pubchem.ncbi.nlm.nih.gov/compound/3373
